Organism: Homo sapiens
Source: Harmonizome dataset LINCS L1000 CMAP Chemical Perturbation Consensus Signatures
Set type: small molecule perturbation
Association: gene-small molecule associations by differential expression of gene following small molecule perturbation
Measurement: gene expression by L1000 assay

Increased expression (266):
SUB1, GPR65, ZNF292, BMI1, TMEM267, PTER, TTC33, PRPF18, FERRY3, MARCHF7, ZFX, STAM, RPL23AP7, DCK, NEK4, LIG4, UGGT2, NDUFB1, EMC8, TRPC1, ATP5MJ, RPS27A, ARHGAP12, HIKESHI, MLLT10,
YRDC, LDAF1, SMAD5, PTEN, PCLAF, RNGTT, RWDD3, NR1D2, DCAF17, C9orf40, MRPS33, RABEPK, BRIX1, TOGARAM1, COMMD8, ACOX3, TZMP1, ZNF639, KRT10, PLEKHA5, ZCCHC4, POLR2G, SLC39A9, RAP2A, CD86,
GPR183, PGGT1B, EXD2, TRMT13, PIBF1, ANAPC13, KIN, PALS1, ATP6V1G1, AP1AR, GALK2, DTWD1, AZI2, COX11, ATF2, QTMAN, MAPK6, GLMN, CLEC4A, SEC22A, GOLT1B, PSMD14, ADPRM, MTERF1, ZBTB1,
RLIG1, GLT8D1, RPL9, HPRT1, MSANTD2, HIF1A, RNASEH2B, RAB20, GPN1, MED21, SNRPD2, DGKI, ALKBH1, SNX16, CEP83, CTNNAL1, BMP2K, CYB5R4, ABRAXAS2, TRIP4, CYP7A1, XRCC4, TMEM33, HSF2, DLAT,
ZSCAN5A, LYPLA1, DIO2, AUH, UBE2K, HEATR3, TBCE, ARL1, ATG12, AIMP1, ZNF518A, CGRRF1, NRAS, EAF2, UBE2N, ZNF45, RP2, APC, SLC25A46, PUDP, NCKAP1, COQ2, GUF1, FUBP3, PPP3CA,
CCNB1IP1, PDP1, RAB38, TASOR2, APOBEC3B, GABPA, EVI2A, RAB23, TMF1, APIP, TEX11, PTPRM, TCEAL9, SAXO6, RCHY1, TMED7, MTRF1, ARMC8, RMI1, ITM2B, PCTP, FAM204A, ERCC8, CCNT2, SMC5,
MED27, RBM48, ENOPH1, SUV39H2, GIN1, KPNA5, CRBN, RALGAPB, CEP290, SAMD4A, SETMAR, PCNX4, CDC27, ZNF175, DBR1, PRPF39, OGFRL1, SENP7, ZNF143, MAP3K8, AGTPBP1, ZNF484, ZNF43, ATP6V0A2, BLTP3B,
ZNF468, PFDN1, NKAPD1, RPL26, NXT2, TOM1L1, ZNF410, DUS4L, VPS13A, TMEM38B, PIGH, NUBPL, STAM2, ASNSD1, PCF11, ATP6V1D, COX17, TGFBR1, MRPL46, BBIP1, SEPHS1, TFAM, NOC3L, SOCS5, CASP9,
HHEX, PPP4R3B, NDUFA5, ZNF277, DENND5A, FAS, BET1, RB1CC1, SNX3, ORC4, ZNF107, CUL5, EXOG, MAP4K3, DCTN4, LRIF1, PRPS1, RPS21, FPGT, TTC27, HK2, G3BP2, ZNF37BP, ACADM, PSMA3,
ZNF267, STRN3, H1-0, TANK, ZNF197, FHIT, COX16, TRDMT1, DERA, PPP3CC, SPATA7, CCSER2, SEC61A2, HINFP, CUL2, NR3C2, RIN2, COX6A1, SLC25A12, IPO5, ANKRD26, INPP4A, MRPL34, NUDT15, PAPPA2,
ZNF184, CEP162, SMIM8, PFDN4, TIMM8B, ZMYND11, WDR45B, PUS7L, ZBTB10, HAT1, ZKSCAN5, RECQL, PDSS1, FBXL4, NDUFAF4, NGDN

Decreased expression (312):
AMHR2, CEP250, FCN3, PRSS21, PA2G4, ADGRL1, TNK2, FLOT2, AAAS, PRRC2A, DCAF15, AATF, PTDSS1, SNED1, PPIL2, AGER, PODNL1, PCDHA3, KCTD17, SLC26A6, CC2D1A, GAA, NCR2, INTS1, CKAP5,
DCTN1, SSTR4, SBNO2, PRKACA, MATN1, CDC25B, NXPH3, SYT13, ARTN, MLN, HCFC1, PLEKHA6, SMCP, TEX28, MARCO, RHOG, MPRIP, TCOF1, ERBB3, TRMT2A, GRM4, PRSS50, AP2A2, TMEM74B, MXD3,
PROP1, SPMAP2, PEX2, CTSD, EDC4, SMARCC1, CARM1, METTL13, MEGF6, KIAA0040, RAD54L2, EIF4G1, NPBWR2, BLMH, IMPDH1, ARHGEF1, PHACTR4, KIFC1, CD81, PTGIR, BLTP2, CFTR, WWP2, ILKAP, SLCO3A1,
ESPL1, CETP, CPNE7, PFKFB4, SART1, PRR36, CACNG4, INO80D, C7, RDH16, ASF1B, WDR62, GRAP2, ECH1, PNPLA6, PDHA2, EVX1, PLXND1, ABCA7, GUSB, DRC4, NUDC, MAP1S, CYB5R3, RNF24,
TAAR5, CHST3, CNMD, OR1G1, SYNGR4, FILIP1L, PZP, GMPS, SLC38A7, LRP1, HTR1B, SUPT6H, SLC4A3, YIPF3, ACTN4, PDE6G, GLS2, ATOSB, ST3GAL1, MGLL, ZNF3, BMP15, RNPEPL1, CLK2, CUL9,
TCIRG1, ADAM11, OR10J1, EPHB3, TRPV4, TUBA3D, CELF1, DYRK1B, ILRUN, MAP4K1, GRPR, ITGA5, KCNH1, CASR, BTBD18, ENG, SDC3, COL11A2, GP9, SHOX, LRRC36, ISYNA1, LCAT, TROAP, NECTIN2,
ZNF324, TRIM26, DMBT1, STAT3, EHMT2, SSTR3, CNTN2, CACNA1F, C8B, EGLN2, ALOXE3, CACNB1, BRD7, PLXNB3, ELAC2, PTPRU, DAGLA, GJA5, CTDNEP1, HROB, ZYX, IGF2BP2, CLEC1B, MROH7, NPFFR1,
ENGASE, LMBR1L, PLCB2, BGN, PRAF2, PKN1, AEBP1, ABCD1, HECTD3, CSK, HSPB3, MAN2B1, ADGRB1, PLEKHA8P1, CEP131, ESYT1, APOD, RCVRN, OVOL1, PYGB, NFATC2IP, TRAPPC14, GBA1LP, AQP5, CLDN17,
TMEM109, IL23A, VPS39, CIZ1, CRYBA4, SAGE1, ARHGAP45, GPC1, BLVRA, SMARCB1, ADAMTSL4, SEC62, INPPL1, LPO, SRSF4, OR3A3, AMH, SLC16A8, KCNN4, ODF1, TMPRSS6, TUT1, MAFG, OPRD1, PPIG,
PIK3C2B, PTPN6, PRAMEF12, TNNI3, GPR137, FETUB, RUSF1, PGPEP1, LAMB2, TMEM214, DGKA, SFTPC, SEMA6B, CHRNB2, CHRM4, SMG9, CYP2U1, ZNRF4, GMIP, KCNJ10, PAX7, SLC2A4, SLC25A1, EFNA2, SNRPA,
FCN2, HSP90AB1, APOF, CYP2D7, PPP6R1, HSF1, FOXL2, TAS2R13, HCG9, PIWIL2, PPDPF, TP73, DUS2, ARAF, SLC35C1, FURIN, PTK7, CAMKV, TREML2, PACS1, CTC1, CELP, DDX23, ZNF778, CBS,
LILRB5, PLXNB2, KIF3B, NBR2, PRORP, CHD4, PRAMEF11, PFKFB1, GJC2, GAS8-AS1, FBXL6, LPAL2, ZC3H3, SIGLEC9, ARFGAP3, ADGRB2, CEND1, TAPBP, CTSF, KIR2DL1, HNRNPU, LRP4, MICAL3, CSNK2B, ZFHX3,
TSSK2, CTDSPL, ASCL3, HTR3B, DHX9, CLDN11, COLEC11, EVPL, OR2C1, IDH3G, TUB, OXT

Set: BRD-K29039402
